Gene list: Major Proximal-Tubule Cell-Culture Models GSE135441 1
Species: Mus musculus
Database: Enrichr library RNAseq Automatic GEO Signatures Mouse
Study: GSE135441
Set type: genes differentially expressed between conditions of a GEO RNA-seq study

Up-regulated or higher (249):
Rbm47 Ccdc160 Pde4dip Pcsk6 Aldh2 Clic5 Slc34a1 Trabd2b Sema5a Nectin3 Igsf11 Tgfa Onecut2 Mapt Bok Sh3yl1 Tkfc Kidins220 Rab11fip4 Ugt2b34 Slc16a12 Slc10a5 Ptgr2 Slc22a5 Nherf4
Slc5a9 Tshr Them7 Apoe Mapk4 Cox7a1 Entpd8 Fut4 Podxl Acsm2 Slc17a4 Ntsr1 Habp2 Faah Guca2b Scin St8sia2 Mia2 Pcsk5 Fahd2a Thnsl2 Krt20 Slc4a11 Rab3ip Cldn1
Acot4 Aldh6a1 Col4a6 Ppp1r36dn Cideb Fstl3 Gsta1 Akr1c19 Ccdc198 Mfap3l Frmd4b Cdca7l Sult1a1 Jazf1 Arrdc3 Nkx2-3 Wnt16 Myo7b Cspg4 Slc5a11 Dcun1d4 Cln3 Tmem144 Proc Aldob
Spink1 Slc6a13 Elmo3 Misp3 Myo15b Lgmn Klf15 Gstm5 Tmem139 Cdhr2 Crp Zhx3 Vil1 Ppara Xylb Entpd5 Slc6a4 AU021092 BC025446 Arhgap24 Sult1d1 Ihh Slc40a1 Slc37a1 Acmsd
Nuak2 Fermt1 Fga Itgb6 4833439L19Rik Socs6 Gas6 Pdzk1ip1 Crispld2 Fbp2 Ggt1 Marveld3 Cyp2j5 Ptgds Kcnj15 Slitrk1 Msra Col4a3 Slc5a10 Npl Acot1 Muc13 Slc17a1 Selenbp1 Psca
Serpina10 Sowahb Ttc38 Clec18a 2510009E07Rik Fkbp5 Slc5a1 Atg4a Serpina1a Cdh6 Fxyd2 Nlrp10 Llgl2 Hif3a Hnf1a Cfap52 Tcf24 Rprm Cyp4b1 Reep6 St8sia6 Hsd17b4 Cmbl Rora P2ry1
Gprc5c Zfp185 Rab17 Spp2 Erich4 Adcy1 Rdh11 Keg1 Serpina1b Lpin3 Arvcf Susd2 Dao Mlxipl Slc37a4 Wls Crip2 Rps3a2 Aadac Aldh1a2 Pgcka1 Napsa Folh1 Sox6 Elmod1
Klc4 E2f6 Slc60a2a Castor2 Frzb Isyna1 Arhgef3 C2 Sult2b1 Gm28438 G6pc1 Slc7a7 Gk Prr15l Gstk1 Tinag Gm15772 Gpr160 Cyb561 Ctsf Tmem51 Crb3 Lrrn1 Gpx3 Hgfac
Hao2 Zbtb16 Erbb4 Thpo Clrn3 Lpin1 Epha1 Paqr5 Sult1b1 Slc16a14 Acnat2 Asb9 Crip1 Npy6r Tmigd1 Adgrg2 Gnai1 Chn2 Slc3a1 Gsta2 Sectm1b Ankrd44 Slc7a9 Spint1 Elovl7
Gsta5 Acot12 Slc23a1 Ugt1a1 Mab21l4 Nqo1 Nudt14 Fbln2 Aif1l Hnf4a Nabp1 Tmprss2 Vill H2-Eb1 Myo6 Usp2 Acsm1 Abcc2 Rogdi Slc47a1 Gpc3 Ldhd Nbeal2 Ptgfr

Down-regulated or lower (250):
1700030C10Rik, AC133103.7, Acta2, Actr3b, Adamtsl1, Adcyap1, Add3, Aff3, Ak1, Akap6, Amigo2, Amy2a1, Anln, Anp32b, Antxr1, Anxa2r1, Anxa6, Arhgap9, Arhgef39, Armcx1, Armcx3, Asap3, Rad54l, Aurkb, Azin2,
Banf1, Best3, Bhlhb9, Brinp1, Bud31, Cacnb1, Cacnb3, Cacng8, Capg, Capn6, Casp8ap2, Cavin4, Ccna2, Cd276, Cdc20, Cdc42ep3, Cdca3, Cdk14, Cdk5rap2, Chst11, Chst12, Ckap4, Clip3, Clip4, Clspn,
Cnrip1, Coro2a, Coxfa4l3, Cracr2a, Cxcl14, Dach1, Ddost, Defb25, Dennd2d, Depdc1a, Dnajc25, Dock11, Ebf1, Eef1g, Epas1, Nbl1, Erlin1, Fezf2, Fgfr1, Fhl2, Fhl3, Fn1, Foxd1, Foxm1, Foxs1,
Fscn1, Fstl1, Galr2, Gata2, Ggt7, Gm10145, Gm10487, GM10571, GM11518, Gm12338, Gm13024, Gm14251, Gm14411, Gm14412, Gm21370, Gm2244, Gm29335, Gm42453, Gm4750, Gm4836, Gm6244, Gm6443, Gm7367, Gm773, Gp1bb,
Gper1, Gpr37l1, Gpr62, Gulp1, H2ac12, H2ac22, H2bc11, H2bc15, H2bc18, Hcar2, Hmgn3, Hmx3, Hoxa11, Hoxd8, Hoxd9, Icam5, Ifitm1, Ifitm6, Inpp5d, Isl1, Isl2, Kif11, Klf12, Krt80, Lamtor4,
Lhx2, Lipn, Lmo4, Loxl1, Map3k6, Map3k7, Marcks, Med18, Mkx, Mmp1b, Morn4, Mpdz, Mrc2, Mrto4, Mx1, Myh1, Myl1, Myo1b, Nans, Nat8f7, Ncapd2, Ncbp1, Neurl1a, Nfasc, Nfib,
Nfix, Ninj2, Nt5c3b, Ntng1, Nxn, Optc, Or13c7, Id3, Orai2, Mia, Otx1, Pakap, Pappa, Pate1, Pcdhb2, Pcdhb3, Pcolce2, Pdap1, Peg12, Pgm5, Phc2, Piezo2, Pik3cd, Plag1, Plk1,
Plpp1, Pou3f1, Ppp1r8, Pramel19, Prdx4, Prrx2, Psme2, Pthlh, Racgap1, Rad23b, Rarg, Rcn1, Rgs17, Ripk2, RP24-243J4.5, RP24-562E3.3, Rpa1, Rpl36-ps9, Rpl36a-ps2, Rps8, Rpsa-ps12, Rrad, Rtn4rl2, Runx1t1, Runx2,
S1pr1, Sack1a, Sack1f, Sarm1, Scmh1, Sdc3, Septin5, Septin6, Sfmbt2, Sfrp1, Sh3bgrl3, Sh3kbp1, Siglec15, Slc29a1, Slc2a6, Slc44a1, Smc2, Snai1, Soat1, Socs1, Sort1, Sox2, Spmip6, Srm, Srpx2,
Stxbp1, Swap70, Sybu, Tbx15, Tbx3, Tent5a, Thbs2, Thbs3, Tmcc2, Tmem64, Tnnc2, Trim14, Trnp1, Tspan15, Tspan17, Ugcg, Usp17lb, Vcan, Vegfb, Vxn, Wasf3, Rad51, Zfp1004, Zfp36l3, Zfp600
